Screen: Cell-essential genes in AU565
Species: Homo sapiens
Database: BioGRID ORCS
Description: To identify gene hits at an FDR < 0.05, ORCS estimated FDRs for the CERES Avana dataset using customized gold-standard positive and negative sets of genes. The custom positive set included genes essential in at least 90% of cell lines in both the CERES Avana dataset (PMID:29083409) and the 10 lines included in Bertomeu et al. (PMID:29038160). The custom negative set included genes essential in zero cell lines from one of the two datasets and in <=10% of the other dataset.
Cells: AU565 (Breast Cancer Cell Line)
Setup: Timecourse, 21 Days
Phenotype: cell proliferation
Library: Avana (CRISPRn, knockout, Cas9)
Format: Pool, negative selection
Genes scored: 17670
Analysis: CERES
Hit criterion: Score.2 (FDR) < 0.05
Study: Meyers RM (2017), PMID 29083409

Hits (1905):
TBC1D3C, POLR2L, PSMB3, EEF2, RAN, LSM2, RPS20, BUB3, PSMA6, SNRNP200, POP5, LUC7L3, RPS11, KIF11, PSMD7, ANKLE2, SNRPD1, RPL23, POLR3A, YRDC, RACK1, MYC, CDCA8, AIRIM, DDX49,
KPNB1, WEE1, COPB1, POLR3H, PSMA1, AARS1, DBR1, TBC1D3H, HAUS1, CDC45, THAP1, PUF60, DDB1, PSMB6, WDR18, TUBGCP2, PDRG1, RPL18, POLR2B, PSMA3, SNRPA1, CHMP6, TXNL4A, XAB2, WDR82,
PAFAH1B1, POLR3B, CDK1, RUVBL1, TNPO3, SS18L2, RPL4, CCT3, SARS1, ANAPC11, PSMD14, PCNA, EIF2S1, CTCF, PSMB4, RPLP0, MED11, LRR1, RPA1, CDC27, RPL9, CLTC, NUP43, UBTF, DHX8,
UTP4, CHAF1B, RPL12, CDC123, SNRPE, POLR1C, GINS2, YARS2, PHF5A, SF3B4, DTYMK, RPL24, COPS6, SF3A2, SF1, ETF1, CENPN, SF3A1, MAD2L2, YARS1, EXOSC6, RUVBL2, TBCB, CDC5L, TRNT1,
NEDD1, SMU1, XRCC6, RPP21, POLR1A, PRPF19, KARS1, ISCU, MASTL, GINS1, DHX37, FARSB, MRPL21, PLK1, SNRPF, RPS29, SRSF7, VCP, NARS1, RPS9, BIRC5, CDC16, WDR75, POLR2A, ATP6V0C,
UTP15, PRPF31, RBM8A, CLNS1A, COPB2, RPL37, RRM2, COPS5, ALDOA, RNPC3, FAU, VPS25, PPWD1, CIAO1, MCM2, SRSF2, CDT1, RRM1, ESPL1, BANP, NIP7, SPC25, DNAJC17, MAK16, PSMD6,
NELFB, RPS16, CENPW, CWC22, SPC24, BRF2, POLR2E, PSMA5, LONP1, U2AF2, RFC3, DPAGT1, PSMG4, POLD3, WDR5, NCAPG, WDR43, NFS1, TARS1, CDC20, ATP6V1G1, SF3B5, POLR3K, DHDDS, EIF3A,
PRPF8, DONSON, MRPS23, ADSL, NUF2, MMS22L, TSR1, ELP6, SNAPC1, POLR2J, TOP2A, PRELID1, TRIAP1, COPA, EIF3E, RPL27, TAMM41, MIS18A, RPL11, ZMAT2, RBM22, TRMT112, SFPQ, GPN2, GSPT1,
SAP30BP, RPL8, CHD4, SAE1, SNRPB, INTS11, EIF3G, TINF2, SNAPC2, U2AF1, KIF18A, RSL24D1, RPL10A, CPSF1, POLR2I, DNM2, RPS15A, TPX2, PABPN1, SNAPC3, ATP6V0B, PDCD11, SNF8, SRSF3, YKT6,
BUD31, DYNLRB1, RNGTT, EARS2, PRPF38B, TAF1C, CIAO3, SNAPC5, SMC2, ECT2, PRIM1, NUP93, SNRPD2, SF3B3, RBM25, RPL3, ARL2, SRP54, SBDS, HNRNPU, GPS1, ELP3, COPG1, PIK3C3, URB1,
ALG11, HNRNPK, MTREX, EIF3CL, RPL32, EIF4A1, ZPR1, WBP11, OSGEP, PGD, CCNA2, RPL31, NOL10, PRPF6, COASY, GINS4, ANAPC2, PSMB5, GTF2B, RPS19, UBE2M, DNAJC9, CDK7, EIF5, ELOB,
NDC80, CPSF4, SPOUT1, SUPV3L1, GUK1, NEDD8, NSF, ALDH18A1, HSPA9, DUT, MCM7, BUB1B, SEC13, SEC61A1, POLR2C, RPS6, PFDN2, DTL, SLC7A6OS, INTS3, TMED7, SUPT5H, NACA, SNRNP35, TUBB,
RPA2, PCBP1, POLR2K, RPAIN, PARS2, EXOSC8, ATP6V1F, SRBD1, NAA50, SNAP23, NUP85, PDCD2, TOMM22, EIF3I, CCT4, ERH, PPP2CA, PSMC3, NDOR1, ZNHIT2, NMT1, RPS13, ARIH1, HNRNPH1, PSMD4,
RPS17, GTPBP4, SOD1, TRAPPC3, TAF5, NHLRC2, CDC23, TTC27, PFDN6, MTPAP, NIFK, RPL13, DDX55, PRMT1, POLR2D, RPAP1, TIMELESS, SLC39A7, FNTB, POLD1, RPL14, VMA22, ELL, CHAF1A, ACTL6A,
MED8, FBL, RPS28, DDX47, COPS3, EXOSC2, ISY1, PSMA4, TRRAP, MVK, SDE2, MARS2, AURKB, INTS9, PMPCB, SYF2, NLE1, DARS1, LYRM4, VIRMA, ATP6V1A, TICRR, RPL17, SUPT6H, IARS1,
DDX41, CNOT3, RAE1, SMC3, PWP2, SGF29, MTOR, POLE2, DDX54, PPP1R15B, SNU13, MOCS3, RPP40, PHB1, SSU72, KTI12, SNRPC, EIF1AD, PSMA2, LSM7, RCC1, HSPD1, NOP2, ARCN1, NUP133,
CPSF2, LTO1, RABGGTA, MRPL4, RACGAP1, PSMD13, CDC7, DHPS, CHMP2A, GGPS1, NCBP2, PCBP2, RPL19, RPL37A, KCMF1, ELP5, PGS1, RPTOR, CIAO2B, KRI1, RPL7, MIS18BP1, PPP1R8, NUDT21, WARS1,
HNRNPC, METTL16, SMARCB1, KANSL3, INTS5, RPL7A, PRC1, RPL5, YJU2, POLE, MED30, RPS3A, PKM, ZMAT5, COPS4, SNRNP70, AFG2B, HSPE1, TIMM13, NOP56, ACTB, THOC1, SNRNP25, YPEL5, BYSL,
UBL5, NUP214, CAPZB, NOP10, DHX15, CKAP5, PSMG1, NUS1, LSM8, DAD1, PAXBP1, EIF2B3, ALG2, PMPCA, DHX33, UBR4, CARS1, MCM4, USP5, TANGO6, HAUS5, PSMD12, CTU2, MARS1, DDX56,
SOD2, TAF6, MRPL33, TXN, XPO1, PSMC5, RFC2, RPL35, HNRNPM, SSRP1, TONSL, HYOU1, SYMPK, DCTN6, ZBTB11, RPS3, ELP1, PRORP, HARS1, UTP20, MAT2A, MAU2, MMS19, GBF1, AHCY,
RPL38, MDN1, SF3B1, ORC6, PSMA7, DNM1L, VPS33A, MTBP, TFRC, RPE, ZNF217, BRD4, DMAP1, MRPL49, ARMC7, PSMB2, TFAP2C, GTF2A2, CENATAC, GNL2, NOC3L, CACTIN, GRPEL1, RPS15, UXS1,
BCLAF1, PSMD1, TOP3A, SNW1, WDR74, GET3, PPP1R12A, NOB1, NAE1, RRN3, PRPF38A, SCAP, THOC7, PMF1, PCF11, ZNF830, HEATR1, INCENP, EIF2B1, SNRPG, MED4, IMP4, UBA2, RPS18, PTPN23,
NUTF2, CHEK1, KIF23, FARSA, RPS24, SMARCA4, NOL9, CCT2, RRP12, COPZ1, TARDBP, GAPDH, RNMT, NAA15, PPAN, GEMIN6, GMPS, POLR3F, RSL1D1, EIF2B2, GEMIN5, UMPS, KIN, PELP1, COPS8,
PAM16, CNIH4, PSMD11, HAUS4, EFTUD2, PRMT5, URM1, MCM3AP, PTPA, WDR55, VARS2, KATNB1, FCF1, SUGP1, CLP1, RRP7A, HDAC3, H2BC11, PFN1, RPP14, CFAP298, CRCP, USP36, ARMC5, ANAPC4,
QARS1, HSPA5, PPP1R2, BUD23, NVL, SON, RPA3, CMTR1, CEP43, MRGBP, WDR77, POLR2F, CDC37, ABCE1, SYS1, ALG1, CENPK, TIMM10, GPN1, EMC3, PPP4C, TRAPPC11, EIF3M, CNOT1, ATP2A2,
CDIPT, PSMD3, GTF2E1, NUP62, VHL, MRPL15, SETD1A, TOMM40, CHERP, MED26, NCAPD3, MYBL2, POLR2G, NPLOC4, SRSF11, RMP64, FMC1-LUC7L2, RPS25, BMS1, THOC5, CSNK2B, NSA2, VPS13D, DDX10, BRF1,
TUT1, RNPS1, EIF5A, DPH3, XRN2, EP400, H3C15, TRAPPC4, ROMO1, NCBP1, COX7C, SLU7, SBNO1, RPP30, SMG1, PLK4, TRAPPC1, RABGGTB, RNF168, SMC4, GTF3A, MRPL14, MRPL43, RPS14, RPL27A,
BORA, TUBG1, CCT5, AP2S1, CDAN1, NUP88, RFT1, UPF1, UPF2, GTF3C6, CRNKL1, VPS28, TBCC, LSM6, TOPBP1, GEMIN4, SRP14, WDR12, RAB10, SRSF1, MRPL54, CMPK1, SRP68, RPLP2, SNRNP27,
SF3A3, CHCHD4, PABPC1, MRPS11, NOP14, PPP1R7, GPN3, RAD9A, TERF2, SIN3A, NELFA, RPN1, NSMCE3, DENR, UTP3, TCP1, RAD17, UBE2N, SMNDC1, NOC4L, PDAP1, GNB1L, EIF4A3, SRP72, PSMG2,
MRPL12, MCM5, AURKA, NOP58, NCAPH2, PPP1R11, NMD3, MRPL53, SEH1L, PAF1, IARS2, CSTF1, GET1, EIF4E, RPL36, CIAPIN1, ZBTB35, NCAPG2, RMI1, RPL18A, CHORDC1, AP2M1, SAP18, TUBGCP5, PELO,
PSMD2, CRLS1, PCID2, RBM17, SMG5, KAT8, ERCC2, SCFD1, MRPL39, DNAAF10, RPS27A, UBE2I, WDR7, ACTR8, EXOSC5, MRPL45, PHB2, MRPL10, RRS1, GOSR2, EPRS1, YJU2B, ILF3, PNPT1, LARS2,
PRELID3B, DYNC1H1, RPS8, DNAJC8, DCTN5, TIMM44, AARS2, CDK9, CPSF6, PSMC6, EMC7, IK, EIF3D, EXOSC4, SART3, TERF1, RFC5, CSE1L, TSPYL5, IPO11, SENP6, DDX42, INTS8, EFL1, RPL15,
STX18, EIF3B, MRPL57, METAP2, IMP3, ELP2, PYROXD1, EMC1, MRPL18, NXF1, DHFR, MBTPS1, UBC, TSEN54, ZNF207, DYNC1I2, TRAPPC8, METTL14, NAA35, DOHH, CTPS1, CDK4, RANGAP1, RCL1, INTS1,
HSF1, CAD, ASF1A, HINFP, PSMG3, ELAC2, PAK1IP1, UBA3, RPS12, GTF2E2, MVD, VPS41, NOTCH2NLA, RPL26, MCM6, VMA12, MED18, URI1, ATP5F1B, SMG6, CUL2, SMN2, MYBBP1A, VMP1, LSM3,
ATIC, CCNH, PPA1, GTF2H4, ESS2, PI4KA, RBBP5, FOXD4, SLC16A3, CUL1, TKT, TLN1, AFG3L2, RBM14, TIMM23, ENO1, COPE, WDR3, LETM1, CCDC174, MRTO4, EEF1A1, VARS1, GINS3, POLR1B,
CTDP1, CENPT, XPO5, RNF4, ATP6V1E1, GTF3C1, RAD51D, NRBP1, TBCD, UFD1, DDX19A, TBCA, TUBGCP4, KRTAP4-2, TGS1, GARS1, RIOK1, OIP5, BIRC6, NAT10, PRPF40A, NOP16, SNRPB2, MRPL41, PPP1R10,
U2SURP, EBNA1BP2, IPO7, SNIP1, RPLP1, SUMO2, HAUS6, TOE1, RTCB, AHCTF1, RAD51, EEF1G, NDUFAB1, NAPA, SKP1, TAF10, YEATS4, CTNNBL1, MRPS6, INTS4, STX5, ATP6V1B2, AFG2A, FBXO5, TTK,
HYPK, MIS12, GTF2A1, RNF20, NOL6, TPR, SART1, RBM42, RPN2, INTS6, NOL8, CENPA, POLR1E, YY1, RPS23, MED9, DDOST, SETDB1, VPS18, FARS2, TARS2, TSG101, NFYC, STRAP, PPAT,
NR2C2AP, REV3L, TSEN2, UQCRH, ATP5F1C, POLR1F, CPSF3, MRPS21, MFAP1, PREB, TAF8, ACTR6, RBBP8, ANKRD49, POLR2H, CDC40, USP7, VPS35, DDX24, CSTF3, ANAPC5, SFSWAP, PPP6C, ATP5F1E, KRABD5,
ZNG1B, TBL3, SNRPD3, LCE1C, MRPS5, PLA2G10, TTC1, IPO13, SRSF10, ATP5ME, TRAPPC5, SHQ1, RAB11A, KDM2A, ZC3H8, DDX27, LSG1, FIP1L1, SRRM1, MARCHF5, VPS37A, RBM19, RPS5, PHAX, MED22,
CAMLG, RBBP6, COQ4, PTPMT1, TTI2, TOMM20, PPP2R1A, PGAM1, CFDP1, MLST8, MRPS22, MNAT1, ZC3H18, DDX11, BAP1, CDC42, NUP205, USPL1, GFM1, PWP1, SASS6, MAD2L1, SRSF6, ARGLU1, TAF7,
RPF2, UQCRFS1, BRIX1, DNAJA3, TFIP11, CYC1, KLC2, UROD, FDXR, BCAR1, TRAIP, ZBTB17, PRPF4, HECTD1, DPF2, OR4F4, TMED2, MED1, MCM3, HIRA, GTF3C5, JAZF1, RGPD6, THAP11, SRPRA,
POLA2, MRPS10, OSTC, EIF4G2, LRRC37A3, ANKRD20A2P, POP1, SDHB, NUBP2, RBM39, PTCD3, CCT8, IFITM3, UTP18, BDP1, BANF1, LCMT1, COPS2, MED6, ATR, SUDS3, SUPT16H, TYMS, EXOSC10, CCNK,
ZNF574, ALG14, AKIRIN2, CEP192, CDCA3, FBXW11, TBL1XR1, CDK11A, RAD21, TUBGCP6, ITGB5, ABHD11, GFER, H2BC6, EWSR1, MRPL27, LSM4, DDX51, PSMC2, CDC6, TWNK, TUBA1B, MRPL46, COG3, NUP153,
STK11, ECD, SCD, OR11H1, HNRNPL, COG4, GLE1, CINP, RICTOR, PPIL2, PSMB1, NSMCE1, UBE2L3, HMGCS1, PPCDC, CYCS, POLR3D, EIF3F, IPO9, AQR, ATP5F1D, FPGS, KRR1, HCRTR1, XRCC3,
GSDMA, ST20-MTHFS, ANAPC1, MRPS25, ESF1, KAT5, UFM1, HJURP, NUP107, INTS14, DIS3, COQ5, MRPL2, USP8, DSN1, NUP54, NUDT4, UBAP1, ERBB3, ITGAV, EIF2B5, PPIL1, DDX20, ATP5PB, PRPF3,
RARS2, CEP85, PPIE, GOLGA8K, CEP131, PLRG1, SRP9, TUBGCP3, EIF3H, ALG1L1P, ACO2, KMT2D, KCTD10, PPIL4, SF3B6, NPAT, TUBA1C, NUP98, PES1, SACM1L, RPS2, DDX23, PNN, SPDL1, SNUPN,
RRP15, ANAPC13, NHP2, ILF2, NBAS, LRPPRC, CSNK1A1, ATF4, EXOSC9, KDM8, CCAR1, PGP, ZNG1C, CCDC86, GSDMB, COX5A, MPHOSPH10, ZNF559, TRIT1, SRFBP1, RPAP2, NRF1, CSH2, 729574, MRPS14,
SLC25A3, RIOK2, NUP160, ADRM1, PPME1, HSD17B12, SKA3, NELFCD, EMC4, DOLK, MRPL16, FDPS, TTC4, TADA3, QRSL1, HMGN2, FOXA1, PKMYT1, EEF1B2, MTRF1L, SARNP, AAMP, NAA20, TACC3, TMA16,
ALYREF, IDH3A, ZNF816-ZNF321P, EIF6, C19orf53, RABIF, METTL3, RBBP4, SEC16A, SURF6, RPRD1B, MRPL3, TMEM97, BOP1, TPI1, CRTC2, HAUS8, NARS2, MRPL13, GNL3, ERBB2, UQCC2, TICAM2, NBPF3, USF2,
POTEH, FERMT2, RBM28, INTS13, GTF2F2, MED7, RBMXL1, PSMC1, POLRMT, SPTLC1, MRPS12, ZNF687, DDX18, SF3B2, FBXO11, GRWD1, NCAPD2, GSTT2B, PI4KB, EXOSC3, ZNHIT3, NDUFS5, XRCC5, ZNF407, CDCA5,
PIK3CA, TMEM258, RBM48, EXOSC7, SPATA31A6, BRCA1, MRPS31, SRP19, CRKL, SLC35B1, ATP5MF, SRCAP, ACIN1, EP300, EEF2KMT, SNRNP40, IDH2, POLR1H, NDUFB9, NRDE2, TSEN34, EMC2, MRPS7, EXOC3, GJA3,
MICOS10, WNK1, H2AX, H3-3A, LENG8, CCND1, NOLC1, TTI1, RPIA, EIF4G1, MTERF3, POLD2, POLR3E, COX17, TSC2, AHCYL1, UBE2D3, ZW10, TXNL4B, HARS2, TFAM, COG2, DHODH, RPUSD4, POTEG,
THOC3, H2BC13, MRPL17, KIF22, TBC1D29P, METTL17, PPP2R3C, BRD8, ATMIN, NUP155, RPL6, SDHD, DYNLL1, EIF2B4, VPS51, MRPL34, SKIC8, YBX1, SEM1, H2BC4, MRPL22, NUCLEOLIN, ADNP, PAICS, DPH6,
ABCF1, STAT5A, RPL23A, EPC2, CS, DERL2, GPI, ZNF253, ISG20L2, COG1, BRAT1, LTV1, SERBP1, MCL1, SPCS3, DIDO1, RTTN, FASTKD5, MYH9, KDSR, RIC1, DR1, RPF1, COX6C, URB2,
LRRC37B, BRCA2, ELOF1, DCTN2, HAPSTR1, H2BC14, AURKAIP1, KRT10, EIF1, EXOC1, NPEPPS, EXOC7, TMEM208, PSMC4, COX15, LSM12, MIPEP, TIPIN, PIK3R4, FAF2, UGT2B11, MED28, DYRK1A, PPIA, DNAJC11,
CYB5R4, TTF2, MRPL20, MAGOH, CCDC59, CHCHD1, SRPRB, DDX5, WDHD1, DHX16, CSDE1, PSMB7, LARS1, UBA52, ISCA2, UTP11, CDC26, UNC45A, NPM1, SGO1, MRPL23, MRPS16, CCNB1, MEPCE, NSMCE2,
MAFG, PHF12, TOP1, NOS1AP, SPCS2, AQP7, HGS, SUZ12, NUDC, DCTN3, DAP3, RAC3, THG1L, TFB2M, DDX1, ASCC3, CLSPN, C9orf78, PPY, ORC1, POLR3C, CDK2, UBA5, RPL7L1, SAMD4A,
NOL12, TEFM, RTF2, SMC6, TAF6L, CLASRP, MRPS27, NFRKB, NDUFA11, NCKAP1, OR7A17, NOPCHAP1, RRAGA, WAC, NCAPH, OR5K2, ZNF468, RSRC2, ICE1, DCAF4L2, ACTR2, UQCRB, MRPS2, MED21, RANBP2,
RPAP3, TAF1B, GTF2H2C, MAEA, NSUN4, NOM1, TRMT10C, JMJD6, PFAS, MRPL35, EXOC2, MST1, INTS7, PAGR1, EIF4B, ARGFX, NMNAT1, CTR9, BNIP1, CHMP5, SLC38A11, PTBP1, COA7, CENPH, PDCL,
SLC20A1, TEAD4, ARL4D, KNTC1, PTK2, DNTTIP2, STIL, MARK2, BARD1, BRD2, RPL30, KXD1, ADSS2, RBAK-RBAKDN, GRB2, GTF3C4, POLG2, H2AC12, COX10, POU5F1B, PPIH, UNC50, RPL34, TEX10, WDR46,
ZBTB7A, CHMP1A, DCLRE1B, RPL17-C18orf32, IFITM2, MRPL19, ASB3, SEPHS2, WTAP, TAF2, LINC03124, SNAPC4, GLRX5, BCL2L1, BTBD9, RUMY2, MRPL55, PFDN1, CLPB, MRPL32, ZWINT, ZRANB2, RPSA, LAMTOR4, TMSB10,
BLTP2, SOCS3, SDHA, YAE1, RCC1L, GPR137C, CHMP7, MED17, SEC61G, EXOC5, GMPPB, GGTLC2, FAM25G, DCDC2, H2BC10, NDUFB6, SEC63, MRPL38, DHX9, CDC73, KPNA2, TP53I13, OR2T5, AGAP6, SAP130,
TRMT5, LPAR2, GOLGA6L1, WDR70, SUGT1, GCN1, OR4K1, WDR73, PTCD1, HMGCR, NUCB1, PPRC1, FOXD4L6, SPRTN, TUBB8, VEZT, TSSK4, ZCCHC9, E4F1, DNLZ, BUB1, CARS2, METAP1, YEATS2, ANKRD54,
DICER1, NGLY1, AGAP5, HLA-C, LSM5, EDC4, SKP2, STON1-GTF2A1L, FRG1, NDC1, SIGLEC14, AP1B1, AAAS, RRP1, GALP, DDX46, FNTA, DDX52, CFD, RPL36AL, SMARCE1, POGZ, TIPRL, CYFIP1, SNRNP48,
PFDN5, ATP6V1D, PAXIP1, AASDHPPT, PXN, RBM4, C12orf56, SLC25A10, EIF3J, PGPEP1, UBR5, TUBA1A, USE1, ZNF254, SLC16A5, SEPSECS, CWF19L2, MED20, PCYT1A, MYO1H, NKAPD1, MRPS34, INS, RRP9, LEMD2,
MRPS28, TIMM9, KRTAP5-7, AATF, GEMIN7, NOL7, DDX21, KRT8, TEDC1, ADAT2, SLC4A7, USP10, MFN2, SRRM2, TCOF1, RER1, H2AZ1, LINC02875, PPP1CA, LTB4R, SLC25A26, NPIPA1, MRPS18B, GTF2F1, LAMTOR3,
LIN54, PCED1B, CENPC, VCPIP1, OR4N4, CYP4F2, ZNF317, PPARGC1B, PPP1R1B, FBLIM1, PYCR1, CRAMP1, JAGN1, DDX6, KRTAP2-4, RPS27, ELOA3BP, SLC39A5, TUBE1, TRIR, TPT1, TSFM, ERAL1, TADA1, PYM1,
COX11, OLFML3, NELFE, ZMYND8, KRT31, ATP1A1, INTS2, TGIF1, PSME1, KATNA1, TEAD3, MRPL37, NOC2L, CARM1, NEMF, TMEM242, NAF1, RPS7, OGFR, UTP6, WDR24, CEBPZ, FAM86B1, HAMP, WDR26,
RFC4, XRCC2, CASZ1, MRPL47, CEP152, MRM2, TMED8, DOCK6, INTS12, LARP1, FUBP1, SEC62, ZFHX4, THAP12, CNOT9, TADA2B, ZFP69B, NHLRC1, GABPA, NUBP1, INTS15, NAA25, COQ7, EIF4EBP1, RARS1,
NFYB, TBP, NUDCD3, EPN3, H2AC8, HAUS3, RBM5, SMC5, NFYA, LAMTOR2, ARMC6, TFAP4, NDUFB4, IFNLR1, SLC38A2, VRK1, TUFM, SLC39A10, ADAT3, MXRA7, APC, LST1, POTEC, GTF2H3, ACTR1B,
C1QBP, BTBD17, FXN, TIGD1, RAD51C, TBCE, ATP5PO, WWTR1, SETD5, TEN1, FH, SDC1, PITRM1, INO80, PSAT1, MTRNR2L8, KMT2B, COA3, CNP, LTN1, SDHC, CLCC1, OTOP1, ATP5F1A, KANSL2,
EIF2S2, ITGB7, RNF8, MRPL50, SUPT20H, FAM32A, TAF5L, COA6, RHEB, CWC25, KNL1, CAND1, HSP90B1, POLG, NAPG, FAM120A2P, NOP53, RHPN1, GADD45GIP1, SMCHD1, OR1E2, TRA2B, MZT1, USH1G, RPL29,
ZNF442, LPA, ING3, NUP35, SAMM50, LRRC3C, DCTN4, KCNC4, SUOX, PSMD8, BAG6, DDI2, GAR1, UQCRC2, ACLY, ST13, MRPL1, STX4, DARS2, OPA1, HNRNPR, PLEKHM1, EXOC4, MT2A, FAM133B,
KIF14, ICE2, CYS1, CXXC1, THOC6, NUP37, CHTOP, QRICH1, PDCD6IP, BORCS8, MAST3, RFK, IKZF3, SARS2, MCMBP, EXOC8, HEMK2, KRTAP4-7, AMBRA1, YWHAZ, DNAJC7, CTDNEP1, SSH2, ZFC3H1, EGLN2,
VPS29, ATP5MC1, MRE11, CCDC144NL, ZPBP2, ANKHD1-EIF4EBP3, NDE1, PNKP, CNEP1R1, LOC7795, POP4, RBM15, MYCBP, MRPL28, FLII, UBA6, UBXN4, TIMM29, NFXL1, TNNT2, NASP, SPDEF, MRPS35, PIGS, CCT7,
PDCD6, MRPL51, YME1L1, GAST, PEDS1-UBE2V1
